Gene set: Liver RNA M40 Module (Mediumpurple3) PMID26900923
Species: Homo sapiens
Database: Enrichr library HDSigDB Human 2021
Study: PMID:26900923
Set type: gene signatures collected for Huntington's disease research
Resource: https://www.hdinhd.org/

Genes (365):
AAR2, ABCA2, ABCA3, ACMSD, AGPAT5, ALG3, ALYREF, AMACR, ANKRD46, ANP32E, AP1B1, AP2B1, AP2M1, AP3S2, ARFGAP1, ARFGAP2, ARL6, ARL6IP5, ASPDH, ATF6B, ATG4B, ATIC, ATP4A, ATPSCKMT, ATXN10,
BBS5, BCS1L, BORCS8, CARS2, CBY1, CCDC138, CCDC43, CCDC51, CD151, CD2BP2, CDIPT, CHD1L, CHID1, CLIC3, CNDP1, CNDP2, COL15A1, COL20A1, COMMD2, COPS8, COQ3, CORO2A, COX15, CPTP, CYB5R5,
DCTN5, DDX39B, DDX56, DEF8, DGKA, DHDDS, DIABLO, DIS3L, DLST, DNLZ, DPM2, DPP3, DTYMK, DUS2, EARS2, EBNA1BP2, ECE2, EFTUD2, EIF1B, EIF2B2, EIF2D, EIPR1, ELAC2, ELOVL1, ELP2,
ELP5, ELP6, EME2, ENTPD6, EXOC3, EXOSC10, EXOSC9, FAABTP, FAAP20, FAM120C, FARSB, FBXW5, FBXW8, FH, FLAD1, FLYWCH1, FYRD1, G3BP2, GALE, GARS1, GBF1, GCN1, GET3, GGCT, GGCX,
GID8, GLA, GLT8D1, GLYR1, GMPR2, GNAT2, GPATCH4, GPN1, GPR39, GRB2, GSTCD, GTF2H3, H1-2, H1-4, HAPLN1, HDHD5, HEXIM2, HGS, HLTF, HNRNPM, HSF2BP, HSPA14, HSPB8, HSPBP1, HYAL1,
IMP4, INTS1, INTS10, INTS14, INTS4, INVS, IQCC, IRGM, ISG20, ITFG2, JMJD8, JOSD2, KCTD7, KIF9, LCN12, LIG3, LMAN2, LMF2, LRP11, LRRC57, LTA4H, LYPLA2, LYRM7, MCAT, MED8,
METTL1, METTL17, METTL23, MIGA2, MKRN2OS, MLH1, MMD2, MMP19, MON1B, MRM2, MRPL10, MRPL16, MRPL19, MRPL36, MRPL4, MRPL46, MRPS12, MRPS17, MRPS2, MRPS27, MRPS31, MTAP, MTERF1, MTHFS, MTRFR,
MUS81, NAA20, NAA80, NAP1L4, NAT8, NAT8B, NDOR1, NDUFAF1, NDUFAF5, NEU2, NHLRC1, NIF3L1, NLE1, NMRAL1, NNMT, NOL12, NR1H3, NSF, NSFL1C, NT5M, NUDT18, NUDT22, NUP85, OMA1, OS9,
OTUB2, OVCA2, PARP1, PARP9, PDZD11, PEF1, PEX2, PFN4, PGAP6, PICK1, PIDD1, PIGBOS1, PIGO, PIGQ, PIGT, PIN1, PLRG1, PMM2, POFUT1, POLR2D, POLR2G, POLR3K, POP1, POP7, PPA1,
PPIP5K1, PPP1R11, PPP6R1, PRIM1, PRKDC, PRMT7, PRORSD1P, PRPF31, PRPF38A, PSMD10, PSMF1, PSMG3, PTGES2, PTPRF, PTRH1, PYCR2, PYROXD2, RAB11FIP3, RARS2, RBCK1, RCCD1, RECQL, RMND5B, RNF135, RNF144B,
ROGDI, RRP7A, RRP7BP, RTL8A, RTL8B, RTL8C, RTN4IP1, RUVBL2, SAAL1, SAE1, SCAMP5, SCFD2, SCOC, SF3B3, SH3GL1, SHC1, SHKBP1, SLC10A7, SLC16A6, SLC25A35, SLC25A38, SLC25A45, SLC26A6, SLC34A2, SLC45A3,
SMARCA4, SMARCB1, SMARCD3, SMPD4, SNAP47, SNRNP35, SNRPD1, SNX19, SPATA17, SPOUT1, SPPL2B, SPRYD3, SREK1IP1, SRSF3, ST8SIA3, STAT5A, STIMATE, STON2, STX18, STX7, SWSAP1, SYMPK, SYT11, SZT2, TACO1,
TAF11, TARS2, TBC1D7, TCHP, TDP1, TEFM, THEM6, THOP1, TIMELESS, TMEM109, TMEM120A, TMEM184C, TMEM186, TMEM62, TMEM69, TMEM9B, TMX2, TOMM5, TRA2B, TRAPPC11, TRAPPC2, TRAPPC9, TREH, TRMT5, TRMT6,
TRUB2, TSC22D1, TSEN15, TSFM, TSN, TSSC4, TTC27, TTC4, TTC41P, TTLL1, TUFM, TYW2, U2AF1L4, UBA1, UBE2L3, UBE2L5, UBE2V2, UCK1, UROS, USP5, VPS45, VPS52, VPS53, WDR25, WDR46,
WRAP53, XPNPEP1, XPO1, YBEY, ZBED3, ZBP1, ZCCHC17, ZKSCAN3, ZKSCAN4, ZNF2, ZNF296, ZNF672, ZNF691, ZNF839, ZNHIT3
